Set: BRD-K07303502_Arachidonyl trifluoro-methyl ketone_JHUEM2_6.0_h_80.0_um
Species: Homo sapiens
Database: Harmonizome dataset LINCS L1000 CMAP Signatures of Differentially Expressed Genes for Small Molecules
Set type: small molecule perturbation
Association: gene-small molecule associations by differential expression of gene following small molecule perturbation
Measurement: gene expression by L1000 assay

Increased expression (100):
1060P11.3, ADGRE5, AMIGO2, AQP3, ASNS, ATF3, ATF4, BAG3, BBX, BTG1, C1QA, C1QB, CA12, CD163, CDKN1C, CLEC3B, CLIC4, CPE, CSRP1, DDIT3, DDIT4, DNAJB1, DNAJC12, DSP, DUSP1,
EDNRA, EFNA1, EIF5A, EPAS1, F13A1, F3, FABP7, FN1, FOS, FOSB, FOXO4, GLRX, GZMA, H2BC12L, HECA, HERPUD1, HMOX1, HOXA10, HSPA1A, HSPA6, IFITM1, IFITM2, IFRD1, JUN, JUND,
KLF4, KRT19, LXN, MAP7, MAPK13, ME1, MEIS1, MS4A4A, MSX1, MT2A, MTUS1, MUC5B, MYH11, NEFM, NFIL3, NR4A2, NRIP1, PEG3, PHLDA1, PKP1, PPP1R15A, PTHLH, PTN, PTP4A1, REEP1,
RGS2, RHOB, S100P, SAT1, SELENOP, SFN, SHTN1, SLC1A4, SLC6A14, SNHG32, SOBP, STC2, TAB2, TBPL1, TIPARP, TNC, TSC22D3, TSPAN13, TUFT1, TXNIP, TXNL4B, VSIG4, ZFP36, ZNF292, ZNF331

Decreased expression (26):
- ADH1B (alcohol dehydrogenase 1B (class I), beta polypeptide)
- AZGP1 (alpha-2-glycoprotein 1, zinc-binding)
- CA2 (carbonic anhydrase 2)
- CCNA2 (cyclin A2)
- CCNE2 (cyclin E2)
- CCNF (cyclin F)
- COL10A1 (collagen type X alpha 1 chain)
- COL11A1 (collagen type XI alpha 1 chain)
- COL5A2 (collagen type V alpha 2 chain)
- DEFB1 (defensin beta 1)
- GAS1 (growth arrest specific 1)
- GPX1 (glutathione peroxidase 1)
- GSPT2 (G1 to S phase transition 2)
- IRX5 (iroquois homeobox 5)
- ITGA4 (integrin subunit alpha 4)
- KANK1 (KN motif and ankyrin repeat domains 1)
- KDM4B (lysine demethylase 4B)
- LOX (lysyl oxidase)
- MXRA5 (matrix remodeling associated 5)
- MYB (MYB proto-oncogene, transcription factor)
- SCNN1A (sodium channel epithelial 1 subunit alpha)
- SORL1 (sortilin related receptor 1)
- SRSF1 (serine and arginine rich splicing factor 1)
- THBS1 (thrombospondin 1)
- TLR4 (toll like receptor 4)
- UBQLN2 (ubiquilin 2)
